papaverine-6245
Homo sapiens, Harmonizome dataset CMAP Signatures of Differentially Expressed Genes for Small Molecules

Set type: small molecule perturbation
Association: gene-small molecule associations by differential expression of gene following small molecule perturbation
Measurement: gene expression by microarray

Increased expression (98):
AAGAB, ACTN4, ACVR1B, ADAM22, APLP1, ARHGAP26, ATP11A, ATP13A2, ATP2A3, ATP8B2, BAIAP3, C22orf46P, CABIN1, CAMK2G, CAMKMT, CCP110, CENPT, CEP97, CLK1, CRELD1, CSHL1, CTC1, DDIT3, DDX11, DLX4,
DNPEP, EGR3, EPHX2, EPS8L1, ERMAP, ETS2, FZR1, GABBR2, GMEB1, GPC3, GRK2, HMG20A, HOMER3, HTR1D, KATNB1, KCNIP1, KIAA0040, KLF13, KLHL22, KMT2A, KRT13, LGALS2, LMBR1L, LPIN2, MANBA,
MAP2K5, MAP3K6, MET, MID1, MST1, MYBL1, NADK, NDRG2, NFRKB, NLGN1, NRSN2, NSD3, PATZ1, PGR, PLCB1, PLCE1, PLPPR2, PPIL2, PPP2R3A, PRICKLE3, PTGIS, RAPGEFL1, RETREG1, RHOQ, ROCK2,
SEMA3B, SFXN3, SLC22A14, SLC25A16, SPACA9, SPPL2B, SPTAN1, STAT6, STRN, SYBU, TICAM1, TMEM259, TNFAIP2, TRAPPC14, TRD, TRPV1, UPK3B, VAMP4, VAX2, WDTC1, ZHX3, ZNF165, ZNF277

Decreased expression (98):
TNKS2 TEAD3 F3 CENPC GARRE1 TTC23 AP1S1 POLR1B GLS2 AEN PIM2 ACSF2 HIRA SYCP2 TIMM10B NCAM2 ZBTB38 IFT56 VAV1 ZNF652 H1-4 ZNF273 ASPHD1 TPST2 CLCN5
VCPIP1 STARD13 LAMB3 SLC16A6 DDX6 ENTPD5 RUFY2 MAFB MTNAP1 PDIA3 ZXDC GUSBP3 CAPRIN2 RPL13P5 DBR1 GINS4 SLC46A3 CLSPN ID3 ERCC4 SKIC2 UBQLN4 PECR NPIPB15 FBRS
TRMU NPL SUZ12P1 DNAJC22 VEGFC GDAP1 APBB3 EIF5A2 PCSK7 ACTR8 H2AC11 TXNIP MRM1 WLS SCGB2A2 THNSL1 GNG4 MBIP SLC25A28 DNAJC3 ZFTA RNF39 SLC31A1 ZNF219 EPB41L5
KAT2A PARD6A MGAT1 ZBTB3 CIDEB KRI1 PTTG3P FRAT1 BAX IER3IP1 MAPKBP1 C1orf35 INO80D RCOR3 GNA12 SH2D4A ARB2A PFDN6 EGLN3 OPA3 PPP1R13L PPAN KMT5A
